RACK1
Homo sapiens, Harmonizome dataset CM4AI KOLF21J CRISPRi Gene Perturbation Atlas

Set type: gene perturbation
Association: gene-gene perturbation associations by differential expression of gene A following perturbation of gene B
Measurement: gene expression by RNA-seq

Increased expression (364):
NAAA SHOX2 SLC43A2 COL8A1 ABTB1 MFSD2B NPTXR MAP1LC3B2 JRK FAM3B KIF25 ZNF449 LEFTY2 PNPLA8 LRFN2 FBXO24 CGREF1 ZCWPW1 CHMP1A HESX1 SRCIN1 MYO7A LRTM1 ICAM4 PLXNC1
SYNM FAM81A C5orf63 FUCA1 NRG2 TUT1 DNAAF11 CLSTN2 SMARCD3 AIFM2 NIPSNAP3A INPP1 CDR2L ADAMTSL5 CA3 FBLN7 ASB14 PTGFR BMP8A GYPE XKR9 SPOCK2 OSBPL7 TMEM175 SLC16A6
MANSC4 LRG1 QRFPR CSTL1 RSPO3 GNAT2 PRODH PRDM12 BMP1 LGALS3 PGBD4 CLCN2 SPN KCND1 HES2 SPAG1 SLC10A3 DGKG MIXL1 PODN TPH2 EBI3 NPR2 MEIG1 GRIN2C
CDK15 TDRD7 RDH12 LEFTY1 GLRA3 SLCO1B1 RGPD8 RGPD6 FTCD MOGAT1 KCNIP2 ZNF324 OR6A2 CCDC39 LGI4 FOXJ1 HEPHL1 CRYGS MAFF TNS1-AS1 PCDHGA9 C2orf72 VGLL3 BNC1 UNC5CL
DUSP7 DUSP8 STX1A LPIN3 WDR64 DOK1 THBS3 SPATA2L MFSD1 ELAPOR1 ODAD1 ALPG RPS21-DT LOC124904542 INSYN1 ACP7 SPDYE21 H2AC11 H4C9 DEFB131B SLC66A1 POU2AF3 SHISAL1 TENT5C FAAP24
CFAP410 STRIT1 BAALC STAC3 NKX3-1 TCP11L2 LTC4S GPR3 ZNF284 ABCC6 SOX6 JOSD2 ETFRF1 CHADL C1orf56 QRICH2 SIK1 ZFP57 ZNF177 MLLT6 CACNA1G DUSP18 MYO18B TOX2 ASIC3
GDF5 CASKIN1 SRPX SCN7A PRRT4 REC114 TLR2 TMEM17 CD79B TFPI CASP8 DBH BCL3 FBXO32 PRH2 MYO15B SPTBN5 EBF3 KLHDC9 GDPD4 SOWAHD RFX8 UPK2 SCNN1D JMJD4
CPXM1 CASS4 KCTD16 CALY THRA SLC38A5 AOAH ADGRD1 C11orf68 CMTM1 NGFR BANK1 TYMP RAD21L1 BCL6B RGS11 SCT CPA6 POU6F1 MRAP PCDHGA2 SLC31A2 TECPR1 ANKFN1 DCDC2B
FBXO48 IL18 ZNF628 FBXL22 CRISPLD2 MAOA OR56A1 AP4B1 AQP5 CXCR5 PTGIR ZNF784 DGCR6 EPHA10 KLF1 JSRP1 IL1A BPNT1 CCDC167 LRRC26 PYGM POU5F2 GOLGA8N MSANTD1 SGSH
NRIP2 NELL1 OTOGL ACAN SLC30A2 ANGPTL4 TMEM215 EIF4E1B IRX3 ICAM5 CFD SNX11 NR1D1 VWC2L LTB4R ANPEP RAD9B GSDMA GPR179 THEM6 SNAP91 LIF CFAP221 ZNF534 TTC29
ACSS1 TMEM86B TLCD1 KCNJ11 VPS9D1 ADAM11 DGAT2 DNAJC28 PRIMA1 MEIS1 ABCA10 SLC28A1 CNRIP1 SLC30A10 FUT4 LZTS3 MZF1 HRAS NDUFC2 RPS27L TOLLIP ZNF875 TRPM7 TEAD3 TP53I11
SRC DNAJB9 TMEM190 JPH4 RNF121 PCSK1N MSRB3 RBPJ FMNL2 GNPDA2 SYT11 FAM171A2 EVI5L INTS12 NAXD SYT13 UTP15 PRAF2 IQCH PBX4 CALCRL MEF2D EFHD1 SPATA18 MACF1
IGF2BP1 ST7L AMD1 PIP4K2A CHCHD10 FXYD1 CDKN2AIP MIER2 GAREM2 COX20 EBP DUSP23 DCP1B HAGH INTS3 PARG UBC EPRS1 TCAF1 UBA3 TUBB3 SLMAP FCGRT RPL36A WDR43
NGRN CEP55 TMSB10 MRPL57 CD151 TTK TSEN54 KHDC1 PSRC1 COX19 CCNA2 ANKLE2 CREBZF PNMT NTMT2 OLFML2B DNAI1 TP73 CCDC33 UNC5A ADGRL2 SHISA9 EIF5 ELL2 RIMS3
NAV2 DNAH9 SKIL PMP22 WDR72 ILDR2 SIDT2 MLXIPL CSNK2A1 PLCD3 MATN4 DZIP1 GPR137C FHIT

Decreased expression (170):
CCP110, ZNF585A, SPC24, ZNF385A, HUNK, ANKRD18B, NXT1, FOXD3, E4F1, BDH2, BCL6, NOCT, CHST6, GSDMB, TGDS, PDE3A, SLC39A9, SSR4, PGM2, OLFM3, RNF43, BCS1L, PLEKHM1, DPPA2, AARS2,
ACSL1, ZNF34, ITPRIPL2, ABCA2, SPON1, ASNS, MAP3K8, LMBRD2, GK, DNAH5, RNF6, CRACR2A, GFRA2, CXXC4, SEMA4A, MGAT4A, PLEKHA2, RCAN1, SAPCD2, PLPP6, RAMAC, H3C7, RTL8B, BRME1, TBC1D30,
ARMC5, THSD7A, NANOS1, NEK10, KDELR3, KBTBD11, MICAL2, PLCXD2, RRAGC, SLC25A14, ZNF865, HIVEP3, CCDC192, GABRG1, ITGA1, HHIP, TTC13, PDGFRB, ZNF672, ZKSCAN4, ACY1, TMBIM1, ZNF543, HTR2B, HS3ST2,
EFCAB7, CNPPD1, USP18, ZFAND2A, GMIP, CHST2, CCDC172, FHOD1, PLA2G3, MAGEH1, AMER1, KLHL11, DGAT1, SLC8A3, CACNA2D2, TRAIP, STX4, CEP85, KIN, PRKCE, AATF, LONP1, CCDC93, DNAJC2, RORA,
SNUPN, SPRY2, PURG, TRIM8, ALDH2, EVC, SURF2, TMEM127, TMEM266, TSTD2, DRG1, CEP135, ZNF700, DNAJC13, TPRKB, KDSR, RFWD3, ADO, SLC9A1, TMEM143, OSTF1, KMT5A, FAHD1, NQO2, ARL4C,
LMAN2, MAT2B, MYO19, MYH9, AHI1, SNRPF, RFX1, C6orf62, ELOVL7, EFNB2, R3HDM1, HCFC1, GOLGA5, OTX2, FER1L5, SZT2, NR3C1, CDC42EP2, PHLDB3, RTN4R, DEDD, LYSMD3, MCF2L, RAB11FIP1, EEF2,
ZIC3, CHSY3, RPRD2, CENPV, JTB, ICA1, EVI5, ALDH7A1, PEX5L, FAT1, TIMP1, SMYD4, RPAP2, KCTD3, ANP32E, GABRB3, CCNY, VDAC1, TLE4, EIF1AX
